# CPC015 MCF7 6H-rhamnetin-10.0

Organism: Homo sapiens
Source: Enrichr library LINCS L1000 Chem Pert
Set type: genes differentially expressed after treatment with a drug or compound
Resource: https://clue.io/

Up-regulated or higher (12):
- AGPAT1 (1-acylglycerol-3-phosphate O-acyltransferase 1)
- AOX1 (aldehyde oxidase 1)
- ASPH (aspartate beta-hydroxylase)
- ATP5F1D (ATP synthase F1 subunit delta)
- C6orf62 (chromosome 6 open reading frame 62)
- CCDC25 (coiled-coil domain containing 25)
- CDC14B (cell division cycle 14B)
- ENPP1 (ectonucleotide pyrophosphatase/phosphodiesterase 1)
- NOP14-AS1 (NOP14 antisense RNA 1)
- RAB11FIP2 (RAB11 family interacting protein 2)
- SIGLEC8 (sialic acid binding Ig like lectin 8)
- TOR1AIP1 (torsin 1A interacting protein 1)

Down-regulated or lower (3):
BABAM2 CASP10 DNPH1
